Organism: Homo sapiens
Source: Harmonizome dataset NIBR DRUG-seq U2OS MoA Box Gene Expression Profiles
Set type: drug perturbation
Association: gene-drug perturbation associations by differential expression of gene following drug perturbation
Measurement: gene expression by RNA-seq

Increased expression (3):
- ADGRA1 (adhesion G protein-coupled receptor A1)
- PGP (phosphoglycolate phosphatase)
- PPDPF (pancreatic progenitor cell differentiation and proliferation factor)

Decreased expression (11):
TFRC, MTHFD2, CALCOCO2, ERO1A, GAREM2, LDLR, ARL3, CFAP20, NME1-NME2, PSMD9, TEX10

Gene list: CA-16-ZL71_0.01uM
Dose=0.01uM, Ceftriaxone, Antibiotic;Antibacterial;organic anion transporter inhibitor targeting SLC15A1, SLC22A6, SLC22A8, SLC22A11, pbp2b (Novartis, 5479530)
Link: https://pubchem.ncbi.nlm.nih.gov/compound/5479530
